Gene set: CPC004 PC3 6H-apigenin triacetate-10.0
Species: Homo sapiens
Database: Enrichr library LINCS L1000 Chem Pert
Set type: genes differentially expressed after treatment with a drug or compound
Resource: https://clue.io/

Up-regulated or higher (27):
APMAP, CDC14B, CIB2, ENPP1, FAM234B, HLA-DRA, ITGA2, L1CAM, LINC00472, LOX, MIS18A, NQO2, PEA15, PLXDC1, PLXNA1, PNLIPRP2, PON1, RFPL2, RFX1, RIMS2, SIKE1, SLC22A1, SLC29A1, SLC30A10, SLC38A6,
TMEM230, VIPAS39

Down-regulated or lower (19):
CTSE, FTSJ1, MIA2, ALOX5AP, DENR, ADRB2, CLU, ENSA, CEP68, CEP170, CSK, AOX1, DSG2, TEX41, CCL5, GSDMD, PAX8, CFAP45, CDC40
